Organism: Homo sapiens
Source: Harmonizome dataset Tahoe Therapeutics Tahoe 100M Perturbation Atlas
Set type: drug perturbation
Association: gene-drug perturbation associations by differential expression of gene following drug perturbation
Measurement: gene expression by RNA-seq

Increased expression (100):
GBE1, HSP90B1, HSPA5, ERRFI1, DSCAM, ZNF292, PRELID2, GOLGA4, ERO1A, PLOD2, P4HA1, OGA, HELZ, TBC1D22A, FHIP1A, ZNF638, NBAS, TNKS, UBA6, BNIP3L, TXNRD1, AHNAK, SLC7A11, YEATS2, SUCO,
RNMT, NUP58, NPM1, PDIA4, COPB1, PPP2R2A, UBR5, MYH9, KMT2C, KDM4C, SRP54, TM9SF3, ZC3H11A, AGAP1, PRKRIP1, YME1L1, TMTC2, CANX, RUNX1, SEC31A, TAF15, SEC24D, GARS1, ZNF654, RAB1A,
BTAF1, P4HB, AFF4, ZFAND3, RLF, TAS2R14, CLTC, RBM39, KMT2E, CNOT2, DNAJC3, FAM117B, WDR26, LCORL, SFXN1, BRWD3, UACA, SBF2, INSIG2, BTBD9, ANKRD12, PAPOLA, TRA2A, TMEM39A, ZFC3H1,
WAC, ARL5B, STRN3, SMC5, EEF1A1, CTNNA1, CDK19, BIRC6, PIK3C2A, RARS1, SLC2A3, NF1, SPAG9, SMG1, GFPT1, YTHDC1, SEC24A, TPR, MINDY2, COPA, HSP90AB1, LCOR, RIC1, PJA2, MATR3

Decreased expression (100):
PTMA, GAPDH, TMSB10, HSP90AA1, RPS6, TPT1, RPL35A, RPS8, FTL, FAT1, EGR1, RPLP1, POTEF, RPS13, RPL34, RPLP2, RPS19, ACTG1, RPL31, RPL11, RPL37A, RPL26, MT2A, RPS25, PKM,
RPS29, NDRG1, RPL12, RPS24, RPL19, HMGA1, HLA-B, RPL37, RPL23, RPS14, TUBA1B, LOC112694756, HLA-A, PABPC1, RPS23, S100A10, RPS3, RPS10, RPS27A, RPL30, RPL38, RPL5, INTS6, KRT19, S100A9,
RPS15, RPL8, RPS27, RPS17, RPL7, RPS11, RPL36, RPL28, RPS12, VDAC1, PFN1, RPS20, IFITM3, TUBB4B, S100A6, RPL9, RPL36A, RPL15, PA2G4, LDHB, EEF2, TPI1, SCD, RPS5, CCND1,
ENO2, RPL7A, RPS16, RPL27, RPLP0, PRDX2, SLC38A2, DNAJB1, CALM1, HSPD1, RPL32, HNRNPH1, FUS, RACK1, LOC102724023, HMGA2, RPS21, LMNA, MCL1, EEF1D, HMGB1, CADPS, SLC25A37, TPM4, EIF5B

Gene list: Imiquimod (maleate)_HCT15
Imiquimod (maleate) perturbation in HCT15 cell line (Tahoe Therapeutics)
